Organism: Homo sapiens
Source: Harmonizome dataset Tahoe Therapeutics Tahoe 100M Perturbation Atlas
Set type: drug perturbation
Association: gene-drug perturbation associations by differential expression of gene following drug perturbation
Measurement: gene expression by RNA-seq

Increased expression (100):
- FN1 (fibronectin 1)
- IGF2 (insulin like growth factor 2)
- IGFBP1 (insulin like growth factor binding protein 1)
- SERPINA1 (serpin family A member 1)
- EEF2 (eukaryotic translation elongation factor 2)
- LOC112694756 (uncharaterized LOC112694756)
- MT2A (metallothionein 2A)
- VEGFA (vascular endothelial growth factor A)
- SAMD4A (sterile alpha motif domain containing 4A)
- DOCK4 (dedicator of cytokinesis 4)
- TNS1 (tensin 1)
- PLEC (plectin)
- SERPINE1 (serpin family E member 1)
- SVIL (supervillin)
- ITGB1 (integrin subunit beta 1)
- HIVEP2 (HIVEP zinc finger 2)
- CHST15 (carbohydrate sulfotransferase 15)
- MYH9 (myosin heavy chain 9)
- AGAP1 (ArfGAP with GTPase domain, ankyrin repeat and PH domain 1)
- RUNX1 (RUNX family transcription factor 1)
- DSPP (dentin sialophosphoprotein)
- TBC1D22A (TBC1 domain family member 22A)
- SRRM2 (serine/arginine repetitive matrix 2)
- SLC2A3 (solute carrier family 2 member 3)
- SMAD3 (SMAD family member 3)
- DNAH17 (dynein axonemal heavy chain 17)
- BNIP3 (BCL2 interacting protein 3)
- CEMIP2 (cell migration inducing hyaluronidase 2)
- CEP250 (centrosomal protein 250)
- ZMIZ1 (zinc finger MIZ-type containing 1)
- RPL3 (ribosomal protein L3)
- FLNA (filamin A)
- DHRS2 (dehydrogenase/reductase 2)
- NDRG1 (N-myc downstream regulated 1)
- ACTG1 (actin gamma 1)
- JMJD1C (jumonji domain containing 1C)
- IQSEC1 (IQ motif and Sec7 domain ArfGEF 1)
- GRB10 (growth factor receptor bound protein 10)
- GBE1 (1,4-alpha-glucan branching enzyme 1)
- UACA (uveal autoantigen with coiled-coil domains and ankyrin repeats)
- SHB (SH2 domain containing adaptor protein B)
- ACTN1 (actinin alpha 1)
- PCBP2 (poly(rC) binding protein 2)
- APLP2 (amyloid beta precursor like protein 2)
- NFE2L1 (NFE2 like bZIP transcription factor 1)
- NPTN (neuroplastin)
- MACF1 (microtubule actin crosslinking factor 1)
- FTH1 (ferritin heavy chain 1)
- PRRC2A (proline rich coiled-coil 2A)
- MCL1 (MCL1 apoptosis regulator, BCL2 family member)
- ANXA5 (annexin A5)
- EIF4B (eukaryotic translation initiation factor 4B)
- LCOR (ligand dependent nuclear receptor corepressor)
- EPAS1 (endothelial PAS domain protein 1)
- EEF1A1 (eukaryotic translation elongation factor 1 alpha 1)
- SEC24C (SEC24 homolog C, COPII component)
- HSPA8 (heat shock protein family A (Hsp70) member 8)
- ITGB5 (integrin subunit beta 5)
- MTR (5-methyltetrahydrofolate-homocysteine methyltransferase)
- EPHA2 (EPH receptor A2)
- YBX1 (Y-box binding protein 1)
- HSPG2 (heparan sulfate proteoglycan 2)
- ARRDC3 (arrestin domain containing 3)
- LRRTM4 (leucine rich repeat transmembrane neuronal 4)
- NEDD4L (NEDD4 like E3 ubiquitin protein ligase)
- YAP1 (Yes1 associated transcriptional regulator)
- CLTB (clathrin light chain B)
- BRD2 (bromodomain containing 2)
- GSE1 (Gse1 coiled-coil protein)
- DOCK5 (dedicator of cytokinesis 5)
- WWTR1 (WW domain containing transcription regulator 1)
- BOD1L1 (biorientation of chromosomes in cell division 1 like 1)
- PPP1R15A (protein phosphatase 1 regulatory subunit 15A)
- ZNF638 (zinc finger protein 638)
- CMIP (c-Maf inducing protein)
- EZR (ezrin)
- SUPT5H (SPT5 homolog, DSIF elongation factor subunit)
- BLTP1 (bridge-like lipid transfer protein family member 1)
- TMCC1 (transmembrane and coiled-coil domain family 1)
- LRCH1 (leucine rich repeats and calponin homology domain containing 1)
- TIMP1 (TIMP metallopeptidase inhibitor 1)
- RTN4 (reticulon 4)
- SLC2A1 (solute carrier family 2 member 1)
- FAM219A (family with sequence similarity 219 member A)
- CAND1 (cullin associated and neddylation dissociated 1)
- ANKRD1 (ankyrin repeat domain 1)
- CCNY (cyclin Y)
- PDZD8 (PDZ domain containing 8)
- ABTB3 (ankyrin repeat and BTB domain containing 3)
- SMAD4 (SMAD family member 4)
- RELL1 (RELT like 1)
- HDLBP (high density lipoprotein binding protein)
- PRAG1 (PEAK1 related, kinase-activating pseudokinase 1)
- HNRNPR (heterogeneous nuclear ribonucleoprotein R)
- ITPR3 (inositol 1,4,5-trisphosphate receptor type 3)
- ARHGAP21 (Rho GTPase activating protein 21)
- CAMKMT (calmodulin-lysine N-methyltransferase)
- WNK1 (WNK lysine deficient protein kinase 1)
- UBE2E3 (ubiquitin conjugating enzyme E2 E3)
- UBR3 (ubiquitin protein ligase E3 component n-recognin 3)

Decreased expression (100):
- GPC3 (glypican 3)
- TPT1 (tumor protein, translationally-controlled 1)
- ERRFI1 (ERBB receptor feedback inhibitor 1)
- SLC38A2 (solute carrier family 38 member 2)
- TMSB10 (thymosin beta 10)
- FNDC3B (fibronectin type III domain containing 3B)
- CP (ceruloplasmin)
- RPS24 (ribosomal protein S24)
- AKAP12 (A-kinase anchoring protein 12)
- ENO1 (enolase 1)
- EHBP1 (EH domain binding protein 1)
- GAPDH (glyceraldehyde-3-phosphate dehydrogenase)
- APOB (apolipoprotein B)
- AHSG (alpha 2-HS glycoprotein)
- GMDS (GDP-mannose 4,6-dehydratase)
- APOA2 (apolipoprotein A2)
- TFPI (tissue factor pathway inhibitor)
- TM4SF1 (transmembrane 4 L six family member 1)
- DLC1 (DLC1 Rho GTPase activating protein)
- GPC6 (glypican 6)
- ATP1B1 (ATPase Na+/K+ transporting subunit beta 1)
- ROBO1 (roundabout guidance receptor 1)
- HSPA5 (heat shock protein family A (Hsp70) member 5)
- TRIM26 (tripartite motif containing 26)
- SCD (stearoyl-CoA desaturase)
- RPS8 (ribosomal protein S8)
- EML4 (EMAP like 4)
- TMEM123 (transmembrane protein 123)
- RPL26 (ribosomal protein L26)
- AMBP (alpha-1-microglobulin/bikunin precursor)
- FBF1 (Fas binding factor 1)
- RPLP0 (ribosomal protein lateral stalk subunit P0)
- PEG3 (paternally expressed 3)
- ACSL4 (acyl-CoA synthetase long chain family member 4)
- RPL37A (ribosomal protein L37a)
- PTPRM (protein tyrosine phosphatase receptor type M)
- EXT1 (exostosin glycosyltransferase 1)
- RPS27A (ribosomal protein S27a)
- HSPD1 (heat shock protein family D (Hsp60) member 1)
- LYZ (lysozyme)
- ELL2 (elongation factor for RNA polymerase II 2)
- SDC4 (syndecan 4)
- NPAS2 (neuronal PAS domain protein 2)
- RPL35A (ribosomal protein L35a)
- GNB1 (G protein subunit beta 1)
- GNAS (GNAS complex locus)
- SOX5 (SRY-box transcription factor 5)
- KLF6 (KLF transcription factor 6)
- FRMD5 (FERM domain containing 5)
- RPL9 (ribosomal protein L9)
- STK17A (serine/threonine kinase 17a)
- GK (glycerol kinase)
- ASPH (aspartate beta-hydroxylase)
- SERPINA3 (serpin family A member 3)
- MAML2 (mastermind like transcriptional coactivator 2)
- PTMA (prothymosin alpha)
- HSP90B1 (heat shock protein 90 beta family member 1)
- RPL12 (ribosomal protein L12)
- STAU1 (staufen double-stranded RNA binding protein 1)
- NPR2 (natriuretic peptide receptor 2)
- ZMYND8 (zinc finger MYND-type containing 8)
- HMGA1 (high mobility group AT-hook 1)
- PATJ (PATJ crumbs cell polarity complex component)
- RPL23 (ribosomal protein L23)
- MAGI2 (membrane associated guanylate kinase, WW and PDZ domain containing 2)
- MDM2 (MDM2 proto-oncogene)
- TRMT11 (tRNA methyltransferase 11)
- MKLN1 (muskelin 1)
- HSP90AA1 (heat shock protein 90 alpha family class A member 1)
- ITPR2 (inositol 1,4,5-trisphosphate receptor type 2)
- PERP (p53 apoptosis effector related to PMP22)
- H1-0 (H1.0 linker histone)
- RPL31 (ribosomal protein L31)
- PLIN2 (perilipin 2)
- NCOA7 (nuclear receptor coactivator 7)
- RPS21 (ribosomal protein S21)
- MAN1A1 (mannosidase alpha class 1A member 1)
- ARL6IP1 (ARL6 interacting reticulophagy regulator 1)
- PTCHD4 (patched domain containing 4)
- ISG15 (ISG15 ubiquitin like modifier)
- RPS5 (ribosomal protein S5)
- DCBLD2 (discoidin, CUB and LCCL domain containing 2)
- TOMM20 (translocase of outer mitochondrial membrane 20)
- ARIH1 (ariadne RBR E3 ubiquitin protein ligase 1)
- PARD3 (par-3 family cell polarity regulator)
- ROCK2 (Rho associated coiled-coil containing protein kinase 2)
- CNKSR3 (CNKSR family member 3)
- IRF2BP2 (interferon regulatory factor 2 binding protein 2)
- LDHA (lactate dehydrogenase A)
- EIF2AK2 (eukaryotic translation initiation factor 2 alpha kinase 2)
- PALLD (palladin, cytoskeletal associated protein)
- RPS19 (ribosomal protein S19)
- RBM39 (RNA binding motif protein 39)
- FTL (ferritin light chain)
- RPL5 (ribosomal protein L5)
- STAT1 (signal transducer and activator of transcription 1)
- RPL19 (ribosomal protein L19)
- EGR1 (early growth response 1)
- IFI6 (interferon alpha inducible protein 6)
- BZW1 (basic leucine zipper and W2 domains 1)

Set: Elagolix sodium_HepG2/C3A
Elagolix sodium perturbation in HepG2/C3A cell line (Tahoe Therapeutics)
